Set: MAP2K1
Organism: Homo sapiens
Source: Harmonizome dataset CM4AI KOLF21J CRISPRi Gene Perturbation Atlas
Set type: gene perturbation
Association: gene-gene perturbation associations by differential expression of gene A following perturbation of gene B
Measurement: gene expression by RNA-seq
mitogen-activated protein kinase kinase 1. The protein encoded by this gene is a member of the dual specificity protein kinase family, which acts as a mitogen-activated protein (MAP) kinase kinase. MAP kinases, also known as extracellular signal-regulated kinases (ERKs), act as an integration point for multiple biochemical signals. This protein kinase lies upstream of MAP kinases and stimulates the enzymatic activity of MAP kinases upon wide variety of extra- and intracellular signals. As an essential component of MAP kinase signal transduction pathway, this kinase is involved in many cellular processes such as proliferation, differentiation, transcription regulation and development. [provided by RefSeq, Jul 2008] (NCBI Entrez Gene Database, 5604)

Increased expression (259):
STMND1, CHRND, CCDC27, KCNJ11, TEKT3, DDR2, CHRNA3, FKBPL, TAL2, SPEF1, SLC5A2, RCSD1, CPSF4L, PCDHA3, LRRC74A, CHAD, ABCC9, BRDT, MYO7A, GAS1, NOTO, S100G, ABCB4, TMOD1, GMFG,
GLIPR1, SPATA16, ARHGAP40, PLAC1, CEND1, CHCT1, IRF2-DT, TMEM217, SPMIP4, NTF4, OR9H1, CD200R1, STAM, ELMO2, NUTF2, XG, DNAH1, FGD5, RPS4X, HNF4A, FAM86B2, CFHR4, MKX, KCNIP3, SLC39A4,
SPAM1, KLHL35, CA4, P2RY4, SEC24D, USH1G, DDX47, ELAVL4, CUL4B, KYNU, KIAA2012, NANOS3, ROBO4, COLEC10, ASCC3, FAM167B, LANCL3, AZGP1, FBXO4, GUCY2D, SLC6A4, MED25, HTR6, TMEM100, HBA1,
NRN1, LOC124900192, PLEKHA8, PLN, NEDD4, ADRB1, PAPOLB, NXPE1, OR52K2, XKR3, SMTNL1, F5, ST6GALNAC2, GIPC3, IFT70B, ZNF723, CFAP141, TAMALIN, GPRASP3, DNAI7, H2BC21, TLCD3A, ACP3, STYXL2, SDR16C5,
UGT2A1, DSG1, FAM43B, ZBTB16, IRF5, CLDN2, TLE6, PRB2, POMC, RAB41, ZNF436, BBS5, C3orf80, LTF, ABCB11, GDF7, HAL, C3, ALG10B, CLDN22, FOXI2, TMEM179, TFEB, IL36G, LEMD2,
POTEI, EBF4, ABCG8, CNTF, RGS17, OR56A3, DNAH12, AP4B1, LYG2, GCOM1, HSPA1L, LRRIQ3, EBF3, DUSP26, TECRL, ABCA13, ECM1, DNAJC22, DHRS7C, PRSS53, TSPAN32, CMTM2, LRRC32, TTBK1, APOF,
INHA, TMED6, PAGE4, OR52N2, CRYBA4, MOS, NKX6-2, TYR, CCNA1, FBXO15, TTC29, GOLGA8H, GOLGA8M, GOLGA8R, ITGB3, ABCB1, CLEC4G, RSPH10B, ENTPD2, DRD2, PCDHGA1, KISS1, PRF1, SPATA9, CHRNA1,
SERPINI2, KCNV2, RIIAD1, PXT1, LRRC3B, IL34, KRTAP13-4, RBP4, RNF39, DNAH8, AOC1, PRR29, NMUR1, KIAA1755, HRC, DHRS2, NLRP3, ASCL2, CD101, PITX2, TGM5, TSEN34, PATE1, APOL6, HBZ,
RHAG, APOA5, SLC39A12, MYO16, CYP2W1, CHRNB4, CCDC166, ALLC, HLA-DPA1, SPX, OR5A2, NT5DC1, GALT, DYNC1LI1, PELI2, ENPP2, MYL11, PRRG2, STRADB, MIIP, CCDC137, ADHFE1, ATP5F1C, RYR2, CDCA8,
SLC45A4, EMID1, PLEKHJ1, INTS7, ARHGAP8, ITGA2B, RANBP17, ANGPT1, DOLK, PCID2, SERPINB6, MAP3K20, NISCH, SLC6A8, ACO1, DSCC1, MRPL3, ASF1A, SYT17, ZNF586, HM13, BBS4, ABCB10, ADGRG5, ETFB,
KIRREL3, TMC7, SBNO2, MCRIP1, NUP54, PRPF31, ZNF66, USP20, TIMM13

Decreased expression (153):
MAP2K1, KLRB1, MAP4K1, FGF1, GEM, ZNF420, SCARF2, ATP4A, CCDC73, ADAMTS4, RPS6KL1, SH2D5, FAT2, CCDC71, TRIM34, SEPTIN1, ZNF415, TGFBR3L, RAB19, UCKL1, ZNF316, LRP3, MAOA, INPP1, OTUD1,
ZNF225, SULT1A3, IFT172, CDKN2D, ADAMTS15, SNAP25, DCHS2, CHRNA10, SLC22A6, DNAH3, BRI3BP, C8orf76, HBEGF, USP51, B3GALT4, NRROS, UPP2, SLC16A13, TOX3, MYB, VSIG1, BCO2, ZIC1, NEURL2, LPIN3,
SPMIP3, OTOG, POLD3, APOLD1, PABPC1L2B, ADAMTS5, ZC3H11A, FLT3, OR2A7, PTPRE, LRP1B, SSBP3, EID3, H2BC13, UNC5C, ADRA1D, TMX1, SLC30A10, FAM222A, IGFBP7, LRRC26, HTR1A, SHISA4, FBXO48, TTC12,
CDCA3, MOB3C, TPPP2, SASS6, POPDC3, LKAAEAR1, CRELD1, SULT1C4, ZNF502, IRX2, MCOLN1, TBC1D8B, TMEM169, COMMD10, SARAF, LIMK2, SIKE1, NBPF26, ZNF263, ZNF451, M6PR, SPIN3, RYR1, CLDN1, DXO,
CD36, DNAH7, PHF20L1, GPSM1, TSC1, CCDC14, GNA11, MYORG, SAMD4A, TM9SF4, TRIM58, SLC45A1, PARVG, NLRP1, PCP4, CPT1B, IFIT1, GRK7, DNAJC8, PPAT, CIAO2A, FIBCD1, IGFBP6, PDZD8, KIAA1614,
MEI4, SYNM, PAK3, HIF3A, NOSIP, CDV3, UBN2, SPON1, VPS18, ZBTB6, BCL11B, TAPT1, PLPPR5, TOP2A, TRIM25, STEEP1, EEIG2, HYLS1, GSTK1, ZNF510, FBXO34, MRAP2, ZNF629, PIP5K1C, FRMD4B,
MARCHF1, DOK5, AKT1
